# LJP009 HCC515 24H-KIN001-127-10

Organism: Homo sapiens
Source: Enrichr library LINCS L1000 Chem Pert
Set type: genes differentially expressed after treatment with a drug or compound
Resource: https://clue.io/

Up-regulated or higher (89):
- AAMDC (adipogenesis associated Mth938 domain containing)
- ABHD4 (abhydrolase domain containing 4, N-acyl phospholipase B)
- ACLY (ATP citrate lyase)
- ADAMTS5 (ADAM metallopeptidase with thrombospondin type 1 motif 5)
- ADCY9 (adenylate cyclase 9)
- AGR2 (anterior gradient 2, protein disulphide isomerase family member)
- AGTR1 (angiotensin II receptor type 1)
- AHNAK (AHNAK nucleoprotein)
- AHR (aryl hydrocarbon receptor)
- ALDH2 (aldehyde dehydrogenase 2 family member)
- ALDH3B1 (aldehyde dehydrogenase 3 family member B1)
- AOX1 (aldehyde oxidase 1)
- ARL6IP5 (ARF like GTPase 6 interacting protein 5)
- ATP2B1 (ATPase plasma membrane Ca2+ transporting 1)
- BZW2 (basic leucine zipper and W2 domains 2)
- CD55 (CD55 molecule (Cromer blood group))
- CDKN1C (cyclin dependent kinase inhibitor 1C)
- CEMIP (cell migration inducing hyaluronidase 1)
- CFB (complement factor B)
- CLIC4 (CLIC family member 4)
- CSGALNACT1 (chondroitin sulfate N-acetylgalactosaminyltransferase 1)
- CST1 (cystatin SN)
- CTSD (cathepsin D)
- CXCL5 (C-X-C motif chemokine ligand 5)
- CYBRD1 (cytochrome b reductase 1)
- CYP1B1 (cytochrome P450 family 1 subfamily B member 1)
- CYP51A1 (cytochrome P450 family 51 subfamily A member 1)
- DEFB1 (defensin beta 1)
- DUSP1 (dual specificity phosphatase 1)
- EYA1 (EYA transcriptional coactivator and phosphatase 1)
- F13A1 (coagulation factor XIII A chain)
- FDPS (farnesyl diphosphate synthase)
- FXYD2 (FXYD domain containing ion transport regulator 2)
- GLRX (glutaredoxin)
- GMPR2 (guanosine monophosphate reductase 2)
- GSTA1 (glutathione S-transferase alpha 1)
- H1-0 (H1.0 linker histone)
- H2AC25 (H2A clustered histone 25)
- H2BC5 (H2B clustered histone 5)
- HBB (hemoglobin subunit beta)
- HBP1 (HMG-box transcription factor 1)
- HDAC6 (histone deacetylase 6)
- HMGCS1 (3-hydroxy-3-methylglutaryl-CoA synthase 1)
- HMOX1 (heme oxygenase 1)
- HSD17B11 (hydroxysteroid 17-beta dehydrogenase 11)
- HTATIP2 (HIV-1 Tat interactive protein 2)
- IDH1 (isocitrate dehydrogenase (NADP(+)) 1)
- IFITM1 (interferon induced transmembrane protein 1)
- IFITM2 (interferon induced transmembrane protein 2)
- IFITM3 (interferon induced transmembrane protein 3)
- INSIG1 (insulin induced gene 1)
- ISCU (iron-sulfur cluster assembly enzyme)
- LAMP2 (lysosome associated membrane protein 2)
- LAT2 (linker for activation of T cells family member 2)
- LDLR (low density lipoprotein receptor)
- LPAR6 (lysophosphatidic acid receptor 6)
- LRP10 (LDL receptor related protein 10)
- MAMLD1 (mastermind like domain containing 1)
- MAPT (microtubule associated protein tau)
- MMP7 (matrix metallopeptidase 7)
- MSMO1 (methylsterol monooxygenase 1)
- MVP (major vault protein)
- NNMT (nicotinamide N-methyltransferase)
- NPC1 (NPC intracellular cholesterol transporter 1)
- ORAI3 (ORAI calcium release-activated calcium modulator 3)
- P4HTM (prolyl 4-hydroxylase, transmembrane)
- PBXIP1 (PBX homeobox interacting protein 1)
- PDZK1IP1 (PDZK1 interacting protein 1)
- PI3 (peptidase inhibitor 3)
- POLD4 (DNA polymerase delta 4, accessory subunit)
- RB1CC1 (RB1 inducible coiled-coil 1)
- RNF11 (ring finger protein 11)
- RUNX3 (RUNX family transcription factor 3)
- SERPINB9 (serpin family B member 9)
- SLC16A7 (solute carrier family 16 member 7)
- SLC1A1 (solute carrier family 1 member 1)
- SLC3A1 (solute carrier family 3 member 1)
- STAT4 (signal transducer and activator of transcription 4)
- STC1 (stanniocalcin 1)
- SYT1 (synaptotagmin 1)
- TCTN1 (tectonic family member 1)
- TPP1 (tripeptidyl peptidase 1)
- TRIM8 (tripartite motif containing 8)
- TSC22D3 (TSC22 domain family member 3)
- UBE3B (ubiquitin protein ligase E3B)
- VAT1 (vesicle amine transport 1)
- WASHC4 (WASH complex subunit 4)
- WDTC1 (WD and tetratricopeptide repeats 1)
- ZSCAN18 (zinc finger and SCAN domain containing 18)

Down-regulated or lower (122):
AEBP1, AFP, AK4, ARL4C, ASF1B, ATAD2, ATP1B3, AUTS2, BIRC5, CA2, CCNA2, CCNE2, CDC42, CDC45, CDC6, CDCA4, CDK1, CENPU, CHST2, CLC, COL1A2, COL5A2, COL6A2, COL9A3, CXCL14,
CXCL9, CYB5R2, DHFR, DLK1, DMD, DSCC1, DTL, DUSP2, EIF5, EIF5A, ESRP1, EZH2, FABP7, FANCI, FEN1, FXYD6, G0S2, GINS1, GINS2, GPC3, GUSBP11, H2AX, HELLS, HEPH, HILPDA,
HLA-DQB1, HNRNPL, HOPX, HSPD1, ID1, IFRD2, IGFBP3, IGHM, IGL, IGLL3P, KLF10, KLF4, LIMCH1, LYZ, MAD2L1, MCM10, MCM2, MCM4, MCM5, ME2, MFHAS1, MRTO4, MTERF3, NES, NET1,
NOL3, NREP, NUTF2, PAICS, PCLAF, PCNA, PDLIM1, PLAT, PLBD1, PLEKHJ1, PLK1, PLOD2, POLE2, PPIC, PSD3, RAD51AP1, RAD54B, RFC3, RFC4, RFC5, RGS2, RRM2, SERPINA1, SLC16A1, SLC43A3,
SMC4, SNRNP25, SPRY2, SRM, SUV39H1, SYNCRIP, TBX3, TCL1A, TF, TFDP1, TFRC, TOP2A, TPD52, TRA2B, TREM1, TUBA4A, TYMS, TYRP1, USP1, VOPP1, YKT6, ZWINT
